Screen: Increased resistance to bacteria in THP-1, Salmonella enterica 400.0 MOI
Species: Homo sapiens
Database: BioGRID ORCS
Description: Phenotypic readout: cell proliferation|the authors used GECKOv2 expressing THP-1 cells to identify factors whose loss prevents macrophage infection by  Salmonella using GFP expressing Salmonella enterica as a read-out for infection and FACS to sort out the resistant cells
Cells: THP-1 (Monocytic Leukemia Cell Line)
Setup: Bacteria Exposure, 30 Minutes, Salmonella enterica 400.0 MOI
Phenotype: response to bacteria
Library: GECKO v2 (CRISPRn, knockout, Cas9)
Format: Pool, phenotype screen
Genes scored: 183
Analysis: MaGeCK
Study: Yeung ATY (2019), PMID 31594818

Hits (183):
- LCE1C: MaGeCK Score 26.9
- TNPO3 (transportin 3): MaGeCK Score 25.5
- SLC68A1: MaGeCK Score 25.4
- TSPO2: MaGeCK Score 23.6
- RRAD: MaGeCK Score 23.5
- GPAT4: MaGeCK Score 18.8
- PRF1 (perforin 1): MaGeCK Score 18.8
- COG5: MaGeCK Score 17.9
- SLC9C2: MaGeCK Score 17.7
- PIAS1: MaGeCK Score 16.9
- ZFAND2B: MaGeCK Score 15.7
- CRYGC: MaGeCK Score 15.4
- BHMT2 (betaine--homocysteine S-methyltransferase 2): MaGeCK Score 14.9
- HMGCR: MaGeCK Score 14.4
- CEP85: MaGeCK Score 14.4
- ABRA: MaGeCK Score 14.2
- COL5A1: MaGeCK Score 14.2
- ARHGEF26: MaGeCK Score 13.6
- KPNA5: MaGeCK Score 13.4
- SCRN1: MaGeCK Score 13.4
- GCNT4: MaGeCK Score 13.3
- AQP3 (aquaporin 3 (Gill blood group)): MaGeCK Score 13
- SCEL: MaGeCK Score 12.9
- ZDHHC16: MaGeCK Score 12.6
- BCL2A1: MaGeCK Score 12.6
- LGALSL: MaGeCK Score 12.3
- GNAQ: MaGeCK Score 12.1
- SIX3: MaGeCK Score 11.9
- GMPR2 (guanosine monophosphate reductase 2): MaGeCK Score 11.8
- FUZ: MaGeCK Score 11.3
- LRRC4C: MaGeCK Score 11.1
- SLC22A2: MaGeCK Score 10.9
- GP1BA: MaGeCK Score 10.7
- B3GALT6: MaGeCK Score 10.6
- U2AF1: MaGeCK Score 10.3
- COX7C: MaGeCK Score 10.2
- SMC1A: MaGeCK Score 9.99
- POLR3H: MaGeCK Score 9.99
- ADAM2: MaGeCK Score 9.88
- KRTAP4-3 (keratin associated protein 4-3): MaGeCK Score 9.64
- ZNF880: MaGeCK Score 9.64
- ARHGAP44: MaGeCK Score 9.5
- B9D1: MaGeCK Score 9.5
- ZNF22-AS1: MaGeCK Score 9.44
- RUSC2: MaGeCK Score 9.35
- GAGE10: MaGeCK Score 9.2
- RTL8A: MaGeCK Score 9.18
- DDX46: MaGeCK Score 9.11
- CST1: MaGeCK Score 9.07
- SSRP1 (structure specific recognition protein 1): MaGeCK Score 8.94
- NUP62: MaGeCK Score 8.93
- PLCD3: MaGeCK Score 8.61
- ANKRD13B: MaGeCK Score 8.61
- TBC1D10B: MaGeCK Score 8.61
- CLIC6: MaGeCK Score 8.59
- GRIK3: MaGeCK Score 8.56
- HEATR3: MaGeCK Score 8.53
- SPPL3: MaGeCK Score 8.47
- PROSER2: MaGeCK Score 8.39
- PDE5A: MaGeCK Score 8.18
- TXNL1: MaGeCK Score 8.06
- CAPZB: MaGeCK Score 8.01
- C20orf144: MaGeCK Score 7.93
- GOLGA6L6: MaGeCK Score 7.9
- NPC1: MaGeCK Score 7.89
- AKAP14: MaGeCK Score 7.82
- POR: MaGeCK Score 7.66
- LEKR1: MaGeCK Score 7.64
- ZNF772: MaGeCK Score 7.56
- SMTNL2: MaGeCK Score 7.55
- TCIM: MaGeCK Score 7.54
- PROKR2: MaGeCK Score 7.52
- ROPN1B: MaGeCK Score 7.51
- CYFIP2: MaGeCK Score 7.46
- ATP2A2: MaGeCK Score 7.45
- EIF2B2 (eukaryotic translation initiation factor 2B subunit beta): MaGeCK Score 7.39
- MMAB: MaGeCK Score 7.38
- IL1RN: MaGeCK Score 7.14
- PRDM15: MaGeCK Score 7.11
- MRNIP: MaGeCK Score 7.09
- NAIF1: MaGeCK Score 7.06
- FOXD4: MaGeCK Score 7.04
- GRM5 (glutamate metabotropic receptor 5): MaGeCK Score 6.88
- TSGA13: MaGeCK Score 6.83
- GGT6: MaGeCK Score 6.8
- IL4R (interleukin 4 receptor): MaGeCK Score 6.74
- PPIAL4D: MaGeCK Score 6.74
- CFD: MaGeCK Score 6.73
- TTPAL: MaGeCK Score 6.69
- ASH2L: MaGeCK Score 6.63
- SHD (Src homology 2 domain containing transforming protein D): MaGeCK Score 6.51
- SLC25A30: MaGeCK Score 6.4
- SRPRB: MaGeCK Score 6.36
- KRT72: MaGeCK Score 6.29
- CNPY1: MaGeCK Score 6.29
- TTC8: MaGeCK Score 6.28
- PLP1: MaGeCK Score 6.24
- GPR137: MaGeCK Score 6.24
- C11orf52 (chromosome 11 open reading frame 52): MaGeCK Score 6.04
- ACTR3: MaGeCK Score 6.04
- LAMP1: MaGeCK Score 6.03
- ADPGK: MaGeCK Score 5.99
- SYNDIG1: MaGeCK Score 5.96
- NLRP2 (NLR family pyrin domain containing 2): MaGeCK Score 5.94
- KDM1B: MaGeCK Score 5.92
- UBA1: MaGeCK Score 5.91
- ADAM9: MaGeCK Score 5.86
- IRX6: MaGeCK Score 5.85
- EFNB3: MaGeCK Score 5.81
- FAM47E-STBD1: MaGeCK Score 5.79
- TIMELESS: MaGeCK Score 5.73
- S100A6: MaGeCK Score 5.72
- ZCCHC9: MaGeCK Score 5.68
- CWC15: MaGeCK Score 5.67
- USP6: MaGeCK Score 5.67
- PSMA3: MaGeCK Score 5.64
- CD84: MaGeCK Score 5.63
- FAM171A1: MaGeCK Score 5.61
- FAM114A1: MaGeCK Score 5.59
- CD27: MaGeCK Score 5.58
- FAM89B (family with sequence similarity 89 member B): MaGeCK Score 5.56
- PRR7: MaGeCK Score 5.55
- TIFAB (TIFA inhibitor): MaGeCK Score 5.54
- PDGFB: MaGeCK Score 5.54
- GALNT10: MaGeCK Score 5.53
- CMKLR1 (chemerin chemokine-like receptor 1): MaGeCK Score 5.51
- CTSL: MaGeCK Score 5.49
- OR10G9: MaGeCK Score 5.45
- CPSF2: MaGeCK Score 5.45
- MS4A4A: MaGeCK Score 5.43
- UBL5: MaGeCK Score 5.42
- SHISA8: MaGeCK Score 5.41
- KLRC4: MaGeCK Score 5.4
- PSMG4: MaGeCK Score 5.36
- GPR15: MaGeCK Score 5.33
- MRPL20: MaGeCK Score 5.3
- PTER: MaGeCK Score 5.26
- UBR4: MaGeCK Score 5.25
- KCNH5: MaGeCK Score 5.23
- NBPF1: MaGeCK Score 5.22
- TLR7: MaGeCK Score 5.22
- FAM181B: MaGeCK Score 5.2
- ARPC3: MaGeCK Score 5.19
- CHTOP: MaGeCK Score 5.18
- ISCA1: MaGeCK Score 5.17
- RASSF6: MaGeCK Score 5.15
- BAIAP2L1: MaGeCK Score 5.15
- CNTLN: MaGeCK Score 5.14
- SRRM5: MaGeCK Score 5.13
- GDF7: MaGeCK Score 5.13
- ARL11: MaGeCK Score 5.1
- IARS1: MaGeCK Score 5.09
- THAP10: MaGeCK Score 5.03
- MRPL27: MaGeCK Score 5.01
- DES: MaGeCK Score 4.98
- PDZRN3: MaGeCK Score 4.96
- POC5: MaGeCK Score 4.91
- HS6ST2: MaGeCK Score 4.91
- PHB1 (prohibitin 1): MaGeCK Score 4.89
- EIF3I: MaGeCK Score 4.88
- FGFBP1: MaGeCK Score 4.88
- SOD3 (superoxide dismutase 3): MaGeCK Score 4.79
- GP1BB: MaGeCK Score 4.76
- NHLRC2: MaGeCK Score 4.72
- CLTCL1: MaGeCK Score 4.7
- IFIT3 (interferon induced protein with tetratricopeptide repeats 3): MaGeCK Score 4.7
- LHPP: MaGeCK Score 4.69
- SMG8: MaGeCK Score 4.66
- PPP2R3C: MaGeCK Score 4.64
- UBN1: MaGeCK Score 4.64
- GNL1: MaGeCK Score 4.63
- ABHD2 (abhydrolase domain containing 2, acylglycerol lipase): MaGeCK Score 4.62
- ARPC4: MaGeCK Score 4.6
- MRPS33: MaGeCK Score 4.59
- GZMH (granzyme H): MaGeCK Score 4.58
- DHX40: MaGeCK Score 4.54
- CHMP6: MaGeCK Score 4.53
- B3GNT1: MaGeCK Score 4.51
- H4C4: MaGeCK Score 4.5
- RIT1: MaGeCK Score 4.5
- TMOD2: MaGeCK Score 4.42
- TOR3A: MaGeCK Score 4.4
- PYCR3: MaGeCK Score 4.35
